Organism: Mus musculus
Source: Enrichr library Gene Perturbations from GEO
Set type: genes differentially expressed after knockdown, knockout, mutation or overexpression of the named gene
Resource: http://www.ncbi.nlm.nih.gov/geo/

Up-regulated or higher (289):
1110006E14RIK, 1700097N02Rik, Abcc4, Actb, Ajuba, Akr1a1, Akr1b1, Arl3, Armcx1, Arxes2, Atp5f1b, Atp5f1c, Atp5me, Atp5mj, Atp5mk, Atp6v1f, Aurkaip1, AY036118, Bend3, Bex3, C1qbp, C78339, Ca2, Cachd1, Calca,
Canx, Cbfb, Ccn2, Ccnd2, Ccng1, Ccz1, Cd24a, Cdk2ap1, Cdk4, Cdkn1c, Cfl1, Chchd2, Chmp4b, Cks1b, Cmas, Cnn3, Cops9, Csde1, Csnk2b, Ctsl, Cul1, Dctpp1, Ddit4, Ddx1, Ddx39a,
Ddx3x, Ddx5, Dek, Dhx15, Dnajc7, Dnajc9, Dnmt3a, Dnmt3b, Dusp6, Dusp9, Dut, Dynll2, Eef1e1, Efnb2, Eif2s3x, Eif3f, Eif4g2, Eif5a, Fabp5, Fat1, Fkbp1a, Fndc3c1, Frmd4b, Fth1, Ftl1,
Gja1, Glrx5, Cycs, Gm10221, Gm12191, Gm12481, Gm12508, Gm13430, Gm14419, Gm17748, Gm19579, Gm2897, Gm3150, Gm3373, GM3601, Gm5643, Gm5805, Gm7334, Gnai2, Gng5, Grb10, Gyg1, H2az1, H2bc13, H3f3a,
H3f3b, Hmga1b, Hmgn1, Hmgn2-ps1, Hnrnpa0, Hnrnpa3, Id1, Id2, Ina, Itga6, Itm2a, Itm2c, Klhdc2, Klhl9, Krtcap2, Lamtor1, Laptm4a, Laptm4b, Larp1, Lbr, Lefty1, Lgals1, Limd2, LOC100503721, LOC100504837,
LOC100504949, Lpl, Lrrc58, Lsm3, Lsm4, Maged1, Magoh, Mapk1ip1l, Mat2a, Mdh2, Mdk, Meg3, Mff, Morf4l1-ps1, Morf4l2, Mrpl12, Mrps34, Mrto4, Ms4a4d, Mt1, Mthfd1, Mtm1, Mtx1, Mycn, Myh10,
Myl12b, Naca, Ndufa2, Ndufa5, Ndufc2, Ndufs6, Nedd8, Nefl, Nono, Nrep, Ntan1, Nutf2, Odc1, Id3, Pcbp2, Pdcd5, Pebp1, Pfdn4, Pfn1, Pgam5, Pgk1, Pgrmc1, Phlda2, Pik3cd, Pim2,
Pin1, Pip4p2, Pitx2, Pls3, Pmm1, Pold2, Polr2g, Ppib, Ppid, Ppp1r1a, Ppp2ca, Prdx1, Prdx2, Prmt1, Prom1, Psenen, Psip1, Psma3, Psma5, Psmc4, Pxdn, Pycr2, Rab5a, Ran, Rbbp7,
Rbm3, Rbpms2, Rcn2, Rheb, Rian, Romo1, Rpl14, Rpl15, Rpl17-ps10, Rpl19, Rpl22l1, Rpl23a, Rpl26, Rpl27, Rpl27a, Rpl31, Rpl31-ps12, Rpl31-ps17, Rpl35a, Rpl36a, Rpl39-ps1, Rplp0, Rps11, Rps15a, Rps24,
Rps27a, Rps27l, Rtn3, Sbk1, Scd2, Selenoh, Serf2, Serpine2, Sfrp2, Sinhcaf, Skil, Slc25a3, Slc7a5, Smarca1, Smyd2, Snhg4, Snhg8, Snrnp27, Snrpb, Snrpd2, Snrpe, Snx17, Snx5, Sox11, Sox4,
Srsf3, Srsf9, Ssr3, Ssrp1, Stag2, Stmn2, Sulf1, Tbca, Tceal8, Tcf7l1, Tcfl5, Tdg, Thoc7, Timm17a, Timm8b, Tlr2, Tma7, Tmem126a, Tmem147, Tmem47, Tomm20, Top1, Tpm4, Trh, Trp53inp1,
Tsen15, Tuba1a, Tvp23b, Txnip, Ube2e1, Uqcrfs1, Uqcrh, Vdac3, Vim, Wdr75, Ybx3, Zc2hc1a, Zcrb1, Zfp280c

Down-regulated or lower (311):
1110038B12Rik, Aard, Acadm, Acot10, Acot9, Actl6a, Actn4, Adgre5, Ahcy, Ak2, Apoe, Asns, AU018091, B230214O09Rik, B230354K17Rik, B3galnt1, BC055324, BC094435, Bccip, Bclaf3, Bmp4, Bms1, Brca2, Btg1, Cacybp,
Calcoco2, Cbr3, Ccnb1, Ccnb1ip1, Ccnb2, Ccpg1, Cct5, Cd9, Cdc20, Cdc5l, Cdca3, Cdt1, Cep55, Cfap20, Cfdp1, Chchd10, Chmp1a, Chordc1, Cisd1, Cisd3, Ckb, Cks2, Clk1, Cox4i1, Cox5a,
Cox6a1, Creld2, Cripto, Csrp2, Cst3, Cth, Ctnna1, D7Ertd143e, Ddc, Dennd2c, Dhx16, Dhx40, Dkc1, Dap3, Dppa2, Dppa4, Dppa5a, Dyrk3, Eed, Eef1b2, Eftud2, Ei24, Eif1a, Eif2s2, Eif4a2,
Eif5, Elovl5, Emp1, Enah, Eras, Esco2, Etfb, Etv5, Ezh2, Fabp3, Fam117a, Fam169a, Fam25a, Fau, Fblim1, Fbxo15, Fbxo5, Fig4, Fubp3, G3bp2, Gabarapl2, Gabpa, Gcsh, Gjb3, Gli2,
Glud1, Gm10268, Gm10269, Gm16374, GM19420, Gm6402, Gm6788, Gm8225, Gnl3, Gpx1, Gsta4, Gtsf1l, H2ac23, Hat1, Haus7, Hck, Hnrnpu, Hnrnpul1, Hprt1, Hsp90aa1, Hsp90ab1, Hsp90b1, Hspa8, Hspb1, Ifitm1,
Ifitm2, Ifitm3, Igf2bp2, Igfbp2, Impdh2, Inhbb, Iqschfp, Kat6b, Kdm3a, Klf10, Klf2, Klf4, Klf5, L1td1, Lage3, Lap3, Lasp1, Lgals3, Lig1, LOC100047604, LOC630855, Lrrc34, Ltv1, Ly75, Macroh2a1,
Mageb16, Manba, Map2k1, Mcm3ap, Mcm4, Mfge8, Morc1, Morc3, Mreg, Msh6, Mtf2, Mylpf, Mymx, Nanog, Ndufa6, Ndufa8, Ndufb4c, Nfatc2ip, Nfkbia, Ngdn, Noct, Npl, Nucks1, Nudt4, Nup93,
Oaz1, Ooep, Pabpn1, Papolg, Parp1, Pcna, Pcolce, Pcolce2, Pdha1, Pdk1, Pdpk1, Perp, Pfkp, Pgam1, Phc1, Phf11d, Picalm, Plrg1, Pnn, Pno1, Polr1c, Polr2b, Polr2i, Pou4f2, Ppia,
Prdm14, Prkci, Prorp, Prr13, Prr14l, Psma4, Psmb7, Ptges3, Pttg1, Rab9, Ralbp1, Rars1, Rbbp5, Rell1, Rmnd5b, Rnaseh2b, Rpa1, Rpl10, Rpl14-ps1, Rpl28, Rpl37rt, Rpl39l, Rpl6, Rpn1, Rps26,
Rps3a1, Rps4l, Rps4x, Rps6-ps4, Rps7, Ruvbl1, S100a6, Sall4, Sap30, Scpep1, Sdhb, Tdh, Senp3, Serpinb6a, Serpinb6c, Setx, Sfr1, Sgk1, Spp1, Sirt1, Slc25a20, Slc2a3, Slc38a4, Smarca5, Smim14,
Snhg3, Snhg6, Snx2, Sod2, Sox2, Srp72, Sugt1, Tbrg1, Tbx3, Tcea3, Tcl1, Tdp2, Tdrp, Tead1, Tet1, Tet2, Tex10, Tfap2c, Tfcp2l1, Thumpd1, Tjp2, Tns3, Tpd52, Trap1a, Trappc2b,
Trappc8, Trim25, Triml1, Trip12, Tuba1b, Tuba4a, Tubb2b, Uba3, Ubald2, Ube2a, Ube2c, Uba52, Ubl3, Ubr5, Ubxn1, Ubxn2a, Upp1, Urah, Usp48, Usp7, Vdac1, Wasf1, Wfdc2, Wsb1, Wtap,
Xbp1, Xrcc5, Zfas1, Zfp36l1, Zfp42, Zfp600, Zfp936, Zfp979, Zic3, Zmym1, Zwilch

Gene list: Foxd3 OE mouse GSE58960 sample 1415
Study: GSE58960
